Gene list: Tranilast-300 mg/kg in CMC-Rat-Spleen-3d
Species: Rattus norvegicus
Database: Enrichr library DrugMatrix
Set type: genes differentially expressed in rat or human cells and tissues after a compound
Resource: https://ntp.niehs.nih.gov/drugmatrix/

Up-regulated or higher (296):
Abcb10 Abi1 Acta2 Adgre5 Adora3 Akt1 Akt2 Alad Alas2 Aldh3a2 Alox15 Ankrd13c Anp32e Arf4 Arf5 Arpc1b Asns Atp1b3 Atp5f1a Atp5pb Bcap31 Bcas2 Bst1 Btf3 C17h6orf62-ps1
Ca2 Calm2 Canx Cavin1 Cblb Ccdc47 Ccl6 Ccni Cd36 Cd48 Cd53 Cd63 Cd74 Cd8a Cdc25b Cdc42 Cdh1 Cdkn2c Cdv3l1 Cept1 Cert1 Clta Cltc Cmpk1 Col4a1
Copa Coro7 Cox5a Cp Cpeb4 Creg1 Cs Csrp1 Ctbp1 Ctla2a Ctsc Ctss Ctsz Cul3 Cxcl10 Cyb5a Cycs Dazap1 Ddx6 Degs1 Dek Dennd5a Dhrs11 Dnaja2 Dnajc9
Dock8 Dstn Dusp7 Dynll1 Ece1 Eef1g Eif2s2 Eif5b-ps1 Emb Ets1 Ewsr1 Fads1 Fam117a Fcmr Fech Fgl2 Fkbp5 Fnbp4 Gabarap Gadd45a Gclm Gdi2 Gpnmb Gspt1 Gypc
H2ax H2az2 Hck Hectd1 Hemgn HIAT1 Hipk1 Hk1 Hmga2 Hmgb1 Hmgb2 Hmgn1 Hmox1 Hnrnpa1 Hnrnpf Hnrnpk Hnrnpm Hp1bp3 Hprt1 Hsbp1 Hspe1 Ifngr1 Il2rg Inpp5d Itgb2
Kdelr2 Kel Pnp Lamp2 Lcp1 Ldhal1 LOC100910973 LOC120102456 LOC498277 LOC641523 LOC685548 Lsm14a Ltbp4 Lyz2 Maf Marchf6 Memo1 Mgp Minpp1 Mki67 Mknk1 Mkrn1 Mmp14 Mpc1 Mpst
Mrfap1 Mrpl53 Mtmr10 Mycbp2 Myh9 Ndel1 Ndfip1 Nedd4 Nedd4l Nfe2 Notch2 Npm1 Npy Nrep Nudt21 Nudt4 Nxt1 Oxa1l P4hb Pabir1 Pcbp1 Pcna Pdia3 Per1 Pgk1
Pilrb2l2 Pkib Plac8 Pnpla2 Pnrc1 Pnrc2 Pon2 Popdc2 Ppp1cc Ppp2r1b Prc1 Prdx1 Prdx2 Psma1 Psma2 Psma4 Psma6 Ptcd3 Ptpn11 Ptprc Rab11b Rab5if Rab6a Rab8b Rack1
Rad23b Ran Ranbp9 Rapgef5 Rb1 Rbbp7 Rbm25 Rbm3 Rbm39 Rere Resf1 Rheb Rhoa Rnf10 Rnf130 Rpl10 Rpl10a Rpl12 Rpl29 Rps11 Rps19 Rps5 Rps8 Rpsa Rraga
Rrm1 Rsad2 RT1-Da Sash3 Sdcbp Sdhd Sec11a Selenof Selenop Serpinb9 Sesn1 Slc25a3 Slc40a1 Sltm Snrpb Snrpel1 Snw1 Snx2 Snx3 Snx5 Son Srgn Srsf11 Srsf5 Stmp1
Stradb Sypl1 Tacr1 Tagln Tcf7 Tcp11l2 Tfrc Tmcc2 Tmed2 Tmem14c Top1 Tpm4 Trak2 Tram1 Trim5 Trir Tsc22d1 Tsc22d3 Tspan3 Ttyh3 Tuba1b Tubb4b Tubb5 Txn1 Uba2
Ube2b Ucp2 Uhrf2 Uqcrc2 Urod Usp14 Usp7 Vcam1 Vdac3 Vmp1 Wbp2 Xpo7 Ybx1 Ybx3 Ypel4 Ywhah Zc3h15-ps3 Zcchc7 Zfp36 Zfp36l2 Zmynd8

Down-regulated or lower (304):
Exosc4, Ppie, Use1, Atp6v0b, Prcc, Ndufa3, Sdf2l1, Aif1, Mpnd, Hbs1l, Cd37, Tmem51, Atp5mc3, Ccdc12, Rcor1, RT1-DMb, Gpx3, Pitpnm1, Pcolce, Capg, Ndufs7, Slpi, Arhgef18, Cuta, Psme2,
Msl2, Atp13a1, Nudt16l1, Erp29, Rpl23, Bri3, Prg2, Fcna, Pts, Ankmy2, Anapc15, Rpl6, Marf1, Nap1l4, Rnf114, Cavin3, Nkg7, Tyrobp, Gmfg, Mrps24, Rela, Cnp, Ythdf1, Gstt3, Manbal,
Nedd8, Mcpt1, Septin1, Cox19, Bloc1s2, Akr1a1, Utp3, Tmem223, Htra1, Trappc6a, Nlgn2, Samm50, Fcgr3a, Atp1b1, Mbd3, Map2k5, Cotl1, Dnase1l3, C1qc, Limd2, Dnpep, Csde1, Cbx6, Actl6a, Eva1b,
Fcnb, Cog2, Fkbp11, Dnajc15, LOC682217, Apoe, Ip6k1, Sertad1, Dis3l, Polr2i, Stat2, Selenow, Rabl6, Psmd3, Cope, Nsun2, Lsp1, Gle1, Arl5c, Sert1, Npc2, Gstp1, Pmvk, ARD1, Atg16l1,
Ndufb8, Osgep, Gadd45gip1, Arrdc1, Rassf4, Sirt7, Tnip1, Eif3g, Psmb10, Ndufa5, Yrdc, Pbx2, LOC366772, Prr13, Trim35, Macroh2a1, Cd3d, Lgals1, Tor1aip1, Cybc1, Pdrg1, Gpsm3, Gpr21, Itm2c, Fcgrt,
Timm13, Paqr6, Cabin1, Lime1, Kmt2b, Phlda3, Pitpnb, Traf3ip3, Samd9, Mvd, Cbll1, Zfp414, Hcfc1r1, Dync1li2, Adam15, Vsir, Prph, Usp3, Adprs, Psmc2, Cd5, Rpl21, Itpa, Rassf5, Dhrs1,
Tob2, Rps10, Nme2, Dalrd3, Puf60, Arhgap45, Tmem134, Dpp7, Mfge8, Tpm2, Cox14, Sdhb, Atg101, S100a9, Psmd13, Churc1, Vim, Pgap2, Isyna1, Psmb3, Ypel3, Smad5, Ada, Shank3, Amigo3,
Tcp1, Ube2z, Cisd1, Icam2, Clk4, Ptpn6, Pfdn1, Lamp1, Pik3cd, Rarres2, Myh11, Eif3h, Chd3, Sae1, Gda, Ptp4a3, Rps15, Gnb1, Cyb561a3, Cdipt, Gga3, Oas1k, Ehd2, Gpat4, Psmb7,
Triobp, Naxe, Baz1b, Klc2, Git2, Trex1, Arhgef3, Usp18, Anapc2, Jchain, Kdm5b, Maml3, Diaph1, Ctdsp1, Rexo2, Ubl4a, Usp5, Prf1, Rnaset2, Bsg, Lat, Cib1, Mvk, Rnpep, Ppp1r18,
Mrpl28, Uqcc2, Lamtor4, Tnpo3, Ibsp, Ncln, Tmem50a, Rps3a, Septin4, Cln6, Copz1, Eif2s1, Polr1h, Phpt1, Thap3, Clic2, Cox7a2l, Acadvl, Tmem256, Il1b, Rhog, Zc3h10, S100a4, Cggbp1, Bacc1,
Dctpp1, Cc2d1b, Tbc1d2b, Unc93b1, Dennd4b, Sptlc1, Arrb2, Hspa5, Psmc4, Fbxw5, Cops4, Hspa8, Pecr, Sars1, Baat, Trim27, Rps17, Zfp219, Ppa1, Sumo3, Mtarc2, Msrb1, Ptprj, Tcof1, Unc119,
Zeb1, Acly, Arap1, Ncoa1, Emc10, Tle5, Flna, Jak3, Rpl32, Clpp, Ubqln4, Zdhhc16, Ntmt1, Cops9, Mrpl16, C1qa, Ppp1ca, Ap2m1, Mif, Irf7, Cisd3, Ldha, Pgls, Ccdc22, Tst,
Tmem147, Mrps33, Nr1h3, RGD1561181
